# naringin-5666

Organism: Homo sapiens
Source: Harmonizome dataset CMAP Signatures of Differentially Expressed Genes for Small Molecules
Set type: small molecule perturbation
Association: gene-small molecule associations by differential expression of gene following small molecule perturbation
Measurement: gene expression by microarray

Increased expression (100):
CDKN2A, BDKRB1, ARHGEF11, SERPINB13, HEY1, HOXD9, TNFRSF13B, NPTX1, SLC11A1, ADAMTS9, MTMR8, DRD2, PGGHG, NEFL, LRP12, WFDC2, HCRTR2, LPCAT4, LMO4, ZNF137P, DGCR8, NDRG2, PPP2R5B, GLDC, GSAP,
RARA, TSPAN7, KHDRBS3, SYT12, MLANA, LIN7A, FBXL18, NPR3, ATAD5, PSAT1, NFKBIB, KCTD12, GABRA2, ADAM12, SYNE3, MGAT3, ING2, BEX1, PCSK6, RREB1, PAK4, MMP27, PDCD6, ZNF711, TENT5C,
FZR1, TRD, INPP4A, ZNF589, LDHB, TP63, TFF2, KIAA0040, GPLD1, AKR1B1, SLC1A4, CNOT4, SLC14A2, GPM6B, VIM, SPN, TCEAL9, SYNGR1, FGF1, FOXN3, MTRF1L, C1QB, XIST, APOC1, LEPR,
CRHR2, GNAT2, IL17RA, FGFR1, RAB2A, ERAP1, CSTA, FHL1, NPAS2, DLC1, OASL, MUC5AC, ZNF419, CD58, CREB5, NOD1, NEU3, KLF1, ABCA2, GARRE1, GRM6, EGFR, TAS2R1, SLC67A1-AS, KCNJ8

Decreased expression (98):
ABCA11P, ALOX12P2, ARHGAP45, C6orf47, CASS4, CBX8, CCDC121, CCP110, CD82, CFD, CIDEC, CLGN, CLIP4, CNKSR1, CRIP1, CYP17A1, DGAT1, DGKE, DHX35, ERCC6, FAAP24, FAM169A, FKBP5, FUZ, GNB1L,
GNL3LP1, GPR27, GSTM2, H2BC17, H3C2, HOXD11, HSPA2, IFI27, IFI6, IFIT1, IFT54, INO80D, ITGA5, JMJD4, LAX1, LGALS3BP, LMBR1L, LPXN, LRP5L, MTHFD2L, MYL5, N4BP3, NT5DC3, NXPE3, OCA2,
PACS1, PADI1, PARP12, PCDHB3, PCOTH, PDK1, PGR, PIGQ, POLL, PRELID3A, PYCR3, QPCT, RASSF8, RCAN3, RNF19A, RNF39, RPGRIP1L, RPL13P5, S100A4, S100A9, SCGB2A2, SDC3, SLC16A10, SLC25A23, SLC9A8,
SMPDL3B, SP1, STAG3, STARD5, TBR1, TDRD12, TET3, TREM1, TRPC4AP, TUBGCP5, UNC119, USP20, WDR25, WDR33, ZNF141, ZNF286A, ZNF480, ZNF506, ZNF516, ZNF668, ZNF74, ZNF750, ZNHIT2
